Organism: Homo sapiens
Source: Harmonizome dataset Tahoe Therapeutics Tahoe 100M Perturbation Atlas
Set type: drug perturbation
Association: gene-drug perturbation associations by differential expression of gene following drug perturbation
Measurement: gene expression by RNA-seq

Increased expression (100):
- PSD3 (pleckstrin and Sec7 domain containing 3)
- GBE1 (1,4-alpha-glucan branching enzyme 1)
- ERRFI1 (ERBB receptor feedback inhibitor 1)
- IMMP2L (inner mitochondrial membrane peptidase subunit 2)
- DST (dystonin)
- MACF1 (microtubule actin crosslinking factor 1)
- HIVEP3 (HIVEP zinc finger 3)
- TRIO (trio Rho guanine nucleotide exchange factor)
- LOXL2 (lysyl oxidase like 2)
- TSC22D1 (TSC22 domain family member 1)
- AGAP1 (ArfGAP with GTPase domain, ankyrin repeat and PH domain 1)
- SLC4A7 (solute carrier family 4 member 7)
- RUNX1 (RUNX family transcription factor 1)
- RERE (arginine-glutamic acid dipeptide repeats)
- EHBP1 (EH domain binding protein 1)
- RASSF8 (Ras association domain family member 8)
- IL1RAPL1 (interleukin 1 receptor accessory protein like 1)
- EFNA5 (ephrin A5)
- YEATS2 (YEATS domain containing 2)
- DOCK11 (dedicator of cytokinesis 11)
- FNIP1 (folliculin interacting protein 1)
- TP63 (tumor protein p63)
- TNS3 (tensin 3)
- RAD51B (RAD51 paralog B)
- DENND1A (DENN domain containing 1A)
- NFAT5 (nuclear factor of activated T cells 5)
- PDE10A (phosphodiesterase 10A)
- BCAR3 (BCAR3 adaptor protein, NSP family member)
- KCNMA1 (potassium calcium-activated channel subfamily M alpha 1)
- PODXL (podocalyxin like)
- KDM4C (lysine demethylase 4C)
- ERC1 (ELKS/RAB6-interacting/CAST family member 1)
- DLG1 (discs large MAGUK scaffold protein 1)
- CAPRIN2 (caprin family member 2)
- PRELID2 (PRELI domain containing 2)
- SMAD3 (SMAD family member 3)
- PLEC (plectin)
- FMNL2 (formin like 2)
- WWTR1 (WW domain containing transcription regulator 1)
- EXOC4 (exocyst complex component 4)
- ASAP2 (ArfGAP with SH3 domain, ankyrin repeat and PH domain 2)
- LPP (LIM domain containing preferred translocation partner in lipoma)
- NPAS2 (neuronal PAS domain protein 2)
- CSNK1A1 (casein kinase 1 alpha 1)
- PTPRF (protein tyrosine phosphatase receptor type F)
- ESYT2 (extended synaptotagmin 2)
- UBE2E3 (ubiquitin conjugating enzyme E2 E3)
- MYOF (myoferlin)
- ADARB1 (adenosine deaminase RNA specific B1)
- PYGL (glycogen phosphorylase L)
- TANC2 (tetratricopeptide repeat, ankyrin repeat and coiled-coil containing 2)
- ANKRD36 (ankyrin repeat domain 36)
- MYH9 (myosin heavy chain 9)
- SMYD3 (SET and MYND domain containing 3)
- TBC1D22A (TBC1 domain family member 22A)
- HPCAL1 (hippocalcin like 1)
- CADM2 (cell adhesion molecule 2)
- MTCL1 (microtubule crosslinking factor 1)
- UACA (uveal autoantigen with coiled-coil domains and ankyrin repeats)
- KDM4B (lysine demethylase 4B)
- IGF2BP3 (insulin like growth factor 2 mRNA binding protein 3)
- CFAP299 (cilia and flagella associated protein 299)
- HDAC9 (histone deacetylase 9)
- ZDHHC14 (zDHHC palmitoyltransferase 14)
- DDX17 (DEAD-box helicase 17)
- ITPR3 (inositol 1,4,5-trisphosphate receptor type 3)
- MBNL2 (muscleblind like splicing regulator 2)
- CSMD3 (CUB and Sushi multiple domains 3)
- ZNF292 (zinc finger protein 292)
- PRRC2B (proline rich coiled-coil 2B)
- EPHA4 (EPH receptor A4)
- ANKRD11 (ankyrin repeat domain 11)
- SEMA3A (semaphorin 3A)
- CDK19 (cyclin dependent kinase 19)
- EGFR (epidermal growth factor receptor)
- DPYSL2 (dihydropyrimidinase like 2)
- SDK1 (sidekick cell adhesion molecule 1)
- TAS2R14 (taste 2 receptor member 14)
- MED15 (mediator complex subunit 15)
- PATJ (PATJ crumbs cell polarity complex component)
- AHNAK2 (AHNAK nucleoprotein 2)
- BEGAIN (brain enriched guanylate kinase associated)
- PPFIA4 (PPFI scaffold protein A4)
- CEP250 (centrosomal protein 250)
- MEF2A (myocyte enhancer factor 2A)
- TTC28 (tetratricopeptide repeat domain 28)
- LRRC49 (leucine rich repeat containing 49)
- ADAM10 (ADAM metallopeptidase domain 10)
- DPYD (dihydropyrimidine dehydrogenase)
- VEGFC (vascular endothelial growth factor C)
- PTK2 (protein tyrosine kinase 2)
- UBAP2L (ubiquitin associated protein 2 like)
- MNMIP1 (manchette microtubule inner protein 1)
- GYS1 (glycogen synthase 1)
- GNGT1 (G protein subunit gamma transducin 1)
- IGF1R (insulin like growth factor 1 receptor)
- SUPT3H (SPT3 homolog, SAGA and STAGA complex component)
- DNER (delta/notch like EGF repeat containing)
- MYO18A (myosin XVIIIA)
- MBD5 (methyl-CpG binding domain protein 5)

Decreased expression (100):
GAPDH, VIM, MT2A, PTMA, TMSB10, HSP90B1, HSPA5, HSP90AA1, HSP90AB1, FTL, UBC, RPS6, LDHA, TM4SF1, ERO1A, SCD, POTEF, PABPC1, RPL12, ENO1, HMGA1, NPM1, TPT1, RPS8, RPL35A,
FTH1, MAP1LC3B, NUCKS1, RPS27A, RPL23, MT1X, TXNIP, HSPD1, PCBP2, RPLP2, ACTG1, EEF2, MT1E, LOC112694756, TOP2A, GARS1, SERPINE1, EIF4A1, CALR, EIF1, AHNAK, RPLP1, RPS19, IFITM1, JUN,
HSPA9, SRGN, S100A6, SEPTIN7, GPRC5A, RPL19, PDIA3, P4HB, RPL5, SMC4, CANX, RPL31, RPS3, RPL8, PHLDA1, KTN1, RPL28, RPS23, RPL26, PDIA6, RAB7A, SERPINA3, TPI1, RPS24, YBX1,
RPL36, PFN1, TNFRSF6B, RPS12, ZFP36L1, EEF1G, B2M, PKM, RPS14, NAP1L1, S100A9, ARL6IP1, PDIA4, VDAC1, HLA-B, WDR45B, RPS13, S100A10, RPS25, EIF5B, RPL35, RPS5, RBM25, RPL36A, BIRC3

Set: Ornidazole_MIA PaCa-2
Ornidazole perturbation in MIA PaCa-2 cell line (Tahoe Therapeutics)
